Organism: Homo sapiens
Source: Enrichr library LINCS L1000 Chem Pert Consensus Sigs
Set type: genes differentially expressed after treatment with a drug or compound
Resource: https://maayanlab.cloud/sigcom-lincs/#/Download

Up-regulated or higher (248):
MAGEA6, P3H1, FBLN1, RARRES2, SNX13, PLXNB2, FCGR3B, GABRE, CBX6, FANCI, LOXL2, PER3, HEATR1, CD36, SLC39A14, TGFB1I1, SEMA3C, MAF, PCOLCE, MCM2, TIAM1, CDC45, SELENBP1, SLCO3A1, SLBP,
IVNS1ABP, DLC1, CYP4B1, G0S2, ATP2A2, NCOA2, DNAJA3, VWF, PLAT, CD99, SEMA3F, TYMS, EXOSC10, SKP2, GRP, CHN1, TUT4, HMGB1, TACC3, DCN, HELLS, PLXNA1, COL14A1, KLF13, GNAS,
SHOX2, ASPH, IRS1, PPL, MAGEA12, JCHAIN, DNAAF5, DKC1, VCAM1, COL4A6, OGT, ZEB1, ZC3H13, ZFP36L1, PNN, CRK, GLUD2, ATP9A, SLCO4A1, FGFR2, DPYSL3, ESPL1, MAGEA3, COL16A1, DIP2C,
GTSE1, ARHGEF40, HIC2, POGK, EIF1AY, GPR161, ANGPTL2, PLA2G4A, MCM7, TNS3, NUAK1, BST2, SRSF4, PTPN13, AKR7A2, TIMP3, HAT1, ZWINT, SPINK1, IGFBP5, LPIN1, COL6A1, S100A2, LYZ, SFRP1,
HNRNPA2B1, DOCK9, TBX3, COLEC12, NR2F1, IFI44L, MECP2, LAMB1, PDZRN3, TGFBI, BID, DVL1, SERPINF1, KDM5D, FBXO21, GAPDH, SRM, GYG2, RO60, CSF2RB, MICALL2, HNRNPM, TTLL12, RRM2, GBP1,
MATN2, CD302, SLC27A3, CCDC86, PDGFD, SIRT3, ACADVL, MYBL1, CTSK, BMP4, ADIRF, RPS4Y1, GSE1, CLC, ACOT7, RNF38, SLC20A1, NID1, COL15A1, MCM5, IRAK1, FADS2, FSTL1, IGF1, STEAP3,
KIF18B, CADM1, ALOX5, IFI44, MN1, GNMT, SLC29A1, PLXNC1, SUPV3L1, BRCA1, NUCLEOLIN, ILF2, CD93, ANPEP, ITSN1, TWIST1, SERPINA1, MCM4, SLC24A3, EIF4G1, ATAD2, NXN, FANCG, SYNM, HBB,
PLEKHA5, PHF10, SELENOP, LSS, CADPS2, PEG10, LRP8, CXCL10, RCOR1, ZC3HAV1, STUB1, POU2AF1, PDGFC, MX1, RHOBTB3, FBXL12, ZNF512B, HSD17B2, AURKB, FOXF2, S100A9, PAFAH1B1, MAST2, CKB, PWP2,
ST18, AQP1, PFAS, SLC30A1, ADAR, MT1E, HNRNPA1, COL6A2, CSRP1, LAP3, IVD, CCNB1, TMEM164, DAAM2, ITPR3, S100A8, TENT4A, RNASE1, IPO9, ATP1A2, RANBP1, CDC20, CFD, MAP4K4, RBM26,
FOXM1, FGFR3, ZCCHC14, CEP170, ENPP2, FUBP1, MTHFD1, PRRC2C, CDCA4, PDLIM4, NBPF10, IL1R1, FABP4, PCGF3, PRKCA, GREM1, CCNL2, ZNF586, STIP1, OLFM4, ZFHX4, CDKN2C, OGN

Down-regulated or lower (245):
ACYP2, CITED2, SLC1A1, TCEAL1, TPD52L1, LTF, ATP6V1G1, CRYAB, PLOD2, STMN2, BUD31, ABCG2, WASHC4, SLC17A3, HSPA2, SLC25A14, GADD45B, ATF3, ZNF277, COBL, UGCG, KCNJ16, NMB, EMP1, NDFIP1,
RFK, VAMP8, NR1H2, KLF2, SCGB2A2, TXNDC9, PCSK1N, CXCL2, EMX2, TNFSF10, ZNF274, PDZK1IP1, TLR4, IL2RG, ABITRAM, RHOB, SPINK2, DYRK4, NR3C1, TSPAN12, SNAP25, TSPAN31, SERPINE2, LGMN, EAPP,
SLC15A2, LBH, APOC1, COG5, HOPX, WFDC2, RPL36, MEOX2, JUNB, ARHGAP26, PSMB7, HIGD2A, CYP1A1, BSPRY, TACSTD2, SPINT2, ABLIM1, FBLN5, FMOD, PDE4B, COX6B1, EEIG1, CALR, AGR2, SLPI,
CLDN4, GALNT7, ALDH1A1, KRT10, HAL, ERBB4, POLD4, ELF3, F12, CYBA, UCHL1, NANS, AMD1, TARBP1, COXFA4L2, PHYH, AQP4, STX8, GYPC, GAP43, RDH11, TRAPPC3, NRN1, VAV3, STIMATE,
STK17A, HLA-DQA1, KHDRBS3, MYO6, PRKCQ, DUSP6, CAPG, BCL11A, PLIN2, CHEK2, CYP1B1, ISG20, CRYM, NUDT9, TFF1, MUC5B, ASCL1, UGDH, RBM34, MGST3, KRCC1, GMFG, SORBS2, TMEM268, ADM,
OPN3, RGS10, SCRG1, CHI3L2, TGFA, CCNB1IP1, UPK1B, CA12, PTP4A1, TNFAIP3, CGA, GRIA2, PPP1R15A, S100P, NME5, KLF4, PAK1, TEX10, SLC4A4, CASP10, PLA2G2A, EREG, SCGB2A1, ITGB1BP1, UXT,
NIT2, PLAC8, PRB4, DYNLRB1, ISCA1, CLDN10, PRPF4, RPL36AL, DYNLT3, METRN, CRIPT, COG7, RETREG1, SAT1, AMACR, CD58, RNF167, ALOX5AP, SERPINB8, IL32, IGFBP2, ADPRM, NDRG1, TMEM45A, VLDLR,
KLF10, SGPP1, ZNF226, TMEM100, RABAC1, YPEL5, HMOX1, SCNN1B, DRC9, TSPAN1, LBP, TSC22D3, NEDD9, B4GALT4, GATM, BPIFA1, CSGALNACT1, FXYD5, GALNT6, SCGB1D2, CEMIP, TRAF3IP2, MMP7, ICA1, ELMO1,
NEU1, CDC42, SERPINB1, DNTT, ME1, FOSB, LACTB2, TAGLN2, CD2, CFDP1, MYCN, POLE3, PLIN3, RGS4, CDK14, ADA, NTS, TESC, TNFAIP8, CD3E, FABP7, OSMR, AKR1B10, APBB2, CDH3,
SLC31A1, RHOC, SH3YL1, GOLPH3, BET1, TMOD1, SERPINA3, CYB5A, TMEM38B, FXYD2, CDKN1A, STOM, NNMT, NRIP3, GPRC5A, BBOX1, LYN, ATP6V0E1, OVGP1, COPE

Set: Entecavir
